Organism: Homo sapiens
Source: Harmonizome dataset CM4AI KOLF21J CRISPRi Gene Perturbation Atlas
Set type: gene perturbation
Association: gene-gene perturbation associations by differential expression of gene A following perturbation of gene B
Measurement: gene expression by RNA-seq

Increased expression (220):
SCNN1B, PDZD9, ADTRP, PLA2G10, KLK14, LRRC72, DUSP8, MYH13, TMEM176B, C10orf67, RUNX3, HRH4, SNTN, NLRP3, PRSS53, SMIM17, TSC22D1, FIBIN, CMPK2, BRINP2, VEGFD, MEIKIN, GMCL2, RASL12, PALD1,
PTPRM, TMPRSS11A, MAGEB4, MALL, TSSK6, PHRF1, KLHL33, P2RY2, SLC22A11, ATP13A5, OR5H6, LIPJ, S100B, PARP3, SLC6A1, SPRY4, KCNJ5, PAX6, PLCH2, DMRTC1B, TAS2R1, GYPB, UBE2U, PTGER3, RGPD2,
CRISP3, TBX15, SLC6A3, CHRNG, PI16, PRPF39, AKR1C3, TRAT1, NANOS3, UNC13C, TCHH, RFTN2, VSX2, EXOC1L, TASOR2, GBP3, ZNF726, TUBGCP5, CLDN19, PNLIPRP3, SPEM1, C16orf90, NUP37, H2BC1, SQOR,
LY6S, CALHM4, H3C3, MYMK, GLYATL1B, STPG3, TMEM225B, MSANTD5, HTD2, CFAP65, ACSL5, DOK2, FCMR, SLC45A2, DMBX1, C1orf162, CYP3A4, TMEM232, CD79A, LIX1, OLAH, ARF1, SH3TC1, PRR4, S100G,
OR52E6, PCP4L1, ABCA9, OSTN, PCDHGC5, WNT9B, CEP131, SAA1, UTS2, DSG1, CRH, AQP10, ZSCAN4, IGFBP7, HAMP, SWAP70, PRKCSH, HCRT, AQP8, HSPA1L, JSRP1, PKD2, KCNK4, FNDC9, BLVRB,
MT1M, PXT1, LST1, SLC7A4, MC5R, SLC24A5, TRIM29, FBXO39, ALDH3B1, MAB21L2, FOXE1, NT5C1A, IDI2, SLC38A3, BCL2L15, RGS8, PFN4, RBBP8NL, ERVV-1, IL21, TSPYL6, TCOF1, NT5DC4, EVPLL, P2RY13,
CHI3L1, CHSY3, ALKBH8, ZNF80, MRPL11, VSTM1, ITGB7, C22orf31, CPB1, GSTT2, THEMIS, SLC22A7, MEIG1, WFDC11, MRGPRX3, GPD1, NEUROD1, DNAH2, TMC7, ASGR2, GALR2, PHYHIPL, OC90, DLL4, URB1,
ADAT3, WNT8B, HYDIN, TRPC5OS, RASSF6, LOXL4, OSTF1, FOXG1, SHISA3, MAPK8IP3, PADI6, ATP6V0D2, XCR1, DNAJB5, A1CF, OR14A2, LPO, DEFB134, ASCL3, GALNT15, LRRC74B, DKK2, ASF1A, PRKCI, ADORA1,
USP50, VIPR1, SHOX, PTEN, ZNF277, ANKMY2, MKS1, UBE2R2, FAM20B, SYCP1, SERPINA10, SCUBE1, NTS, DTX2, YRDC, HIGD2A, GPR82, RPP40, XPNPEP1, ARHGAP24

Decreased expression (122):
ZNF230, C10orf95, ZNF540, ELP4, PCDHA11, TMEM253, CCDC62, CYP4X1, PLCD3, SCTR, DDRGK1, OLFML2B, ECEL1, SLC6A6, FNDC7, ATXN7L2, ASB16, COL8A2, ARHGAP30, TDRD6, ARID5B, SPHK1, MGMT, LRRIQ4, TMEM82,
IVD, CC2D2B, CSNK1E, MOGAT3, COX15, HTR6, AKT1S1, COL20A1, SRXN1, ST6GALNAC6, WNT16, SLC25A6, KRT86, ZNF227, CCNP, MGAT4C, BTBD1, H1-1, PABPC1L2A, CHEK1, ENPP6, NPIPA6, ZNF177, CDX4, CATSPERD,
MIA, ESR1, NPFF, NYNRIN, RBM47, CCDC198, CKAP4, PDCD1, KIF4A, CD177, PACRGL, GADD45G, NR2C2AP, EXOSC2, LRRFIP2, NDUFA11, PCDHGA7, SC5D, NOX3, GET4, TCTA, ADCY7, HDAC9, ZNF706, GAGE10,
PURA, CHAD, APCDD1, POU5F2, FAM151B, DHRSX, TRAF3, CCDC71, ITPA, GCNT1, SAR1A, THEM5, REEP4, SCLT1, ARID1B, HSBP1, CDKN3, ZMYM2, DOCK1, TNFAIP1, CSMD1, SAC3D1, PLS1, HPGD, PCDH19,
BMP1, ZNF620, POLR2I, TMEM38A, AK4, DTX3L, C11orf71, MYL5, PAFAH2, ZNF654, NAT9, PRTG, IGDCC4, NPB, TRIP6, TBC1D4, ILK, APELA, APEH, ZCWPW2, MYL6B, ATXN3

Set: TMEM237
transmembrane protein 237. The protein encoded by this gene is a tetraspanin protein that is thought to be involved in WNT signaling. Defects in this gene are a cause of Joubert syndrome-14. Two transcript variants encoding different isoforms have been found for this gene. [provided by RefSeq, Jan 2012] (NCBI Entrez Gene Database, 65062)
